Organism: Homo sapiens
Source: Enrichr library LINCS L1000 Chem Pert
Set type: genes differentially expressed after treatment with a drug or compound
Resource: https://clue.io/

Up-regulated or higher (17):
- ATXN7L1 (ataxin 7 like 1)
- CALM1 (calmodulin 1)
- HBS1L (HBS1 like translational GTPase)
- PKP3 (plakophilin 3)
- AIF1 (allograft inflammatory factor 1)
- SLC22A1 (solute carrier family 22 member 1)
- SLC3A2 (solute carrier family 3 member 2)
- CA5BP1 (carbonic anhydrase 5B pseudogene 1)
- COMT (catechol-O-methyltransferase)
- BCAT1 (branched chain amino acid transaminase 1)
- CDKN2A (cyclin dependent kinase inhibitor 2A)
- CCDC144A (coiled-coil domain containing 144A)
- PRKG1 (protein kinase cGMP-dependent 1)
- BRCA2 (BRCA2 DNA repair associated)
- CD80 (CD80 molecule)
- HESX1 (HESX homeobox 1)
- ACKR4 (atypical chemokine receptor 4)

Down-regulated or lower (18):
- ANKRA2 (ankyrin repeat family A member 2)
- ATP1B1 (ATPase Na+/K+ transporting subunit beta 1)
- ATP5PF (ATP synthase peripheral stalk subunit F6)
- CD44 (CD44 molecule (IN blood group))
- DYRK4 (dual specificity tyrosine phosphorylation regulated kinase 4)
- FASTKD5 (FASTK mitochondrial RNA regulator 5)
- HUNK (hormonally up-regulated Neu-associated kinase)
- NOTCH1 (notch receptor 1)
- PPWD1 (peptidylprolyl isomerase domain and WD repeat containing 1)
- PTPRJ (protein tyrosine phosphatase receptor type J)
- RAI14 (retinoic acid induced 14)
- RGS9 (regulator of G protein signaling 9)
- ZNF783 (zinc finger protein 783)
- ZNF787 (zinc finger protein 787)
- ZNF79 (zinc finger protein 79)
- ZNHIT2 (zinc finger HIT-type containing 2)
- ZNHIT3 (zinc finger HIT-type containing 3)
- ZNHIT6 (zinc finger HIT-type containing 6)

Gene set: CPC008 VCAP 6H-cvf-csc-7 brd-a32595718-10.0
